Gene set: papillary thyroid carcinoma DOID-3969 human GSE54958 sample 652
Species: Homo sapiens
Database: Enrichr library Disease Perturbations from GEO
Study: GSE54958
Set type: genes differentially expressed in disease samples or models against controls
Resource: http://www.ncbi.nlm.nih.gov/geo/

Up-regulated or higher (198):
RBSN, HLA-DRB4, HOOK3, BCORP1, DSG2, MOSPD2, FAIM, VAMP4, ULBP3, LYPLAL1, ZNF470, SHROOM4, IFT38, GALNT7, FCHO2, FLRT3, MICU2, MET, NPR3, ZNF594, FZD6, ATRX, SLC7A2, DDX3Y, EFCAB13,
ZNF675, HSP90AA6P, LOX, MYH10, DPY19L4, ZNF33B, SNORA14B, AGR2, COA7, NUDT12, PLK2, GPX8, UBR3, ZNF846, LYRM9, BORCS7, STK32A, FLT1, LOC1720, SLC47A1, TMTC3, ZNF426, CCL4, DHX9, ZNF347,
CLDN16, SLC16A4, SERBP1, TMEM167A, KPNA4, ATP6V1D, MIR29C, HLTF, ZNF230, RPP14, MARVELD2, ASPN, NIPSNAP3A, NID1, PIGX, SLC35A3, PPIL4, EDIL3, ZNF146, ZNF615, PCDHB14, ODF2L, ZNF304, DNAJC21, UBXN2B,
NDUFAB1, KDELR3, EDNRB, HOOK1, TMLHE, ANGPT2, CDC42BPA, MANSC1, PLAAT3, MRPS28, ZDBF2, CCPG1, PUS7L, GTF2A2, CCP110, LTV1, ZNF780B, ARMCX3, PCDHB5, PSMA3, ZNF271P, SMIM15, SNORD116-21, TIMM21, B4GALT6,
HSD17B6, C2orf15, ACOX1, SCEL, RHOBTB3, CRABP2, HSP90AA2P, GTF2H3, ZNF134, SNX14, ETV1, TFB1M, SNORD45B, MIR32, GNAI1, PDE1A, NMRK1, SYAP1, XPR1, ZNF702P, ZNF676, ERLIN1, NRCAM, ZNF175, PSD3,
DEXI, HSPA13, ODR4, TMEM38B, IFT74, PWAR6, RBBP9, ST6GAL2, RAB18, QNG1, CLOCK, SCNN1A, TUBE1, FRMD3, TBC1D8B, ZNF845, PCCA, PIGK, SLC27A2, PLEKHA5, ZCCHC12, ZNF33A, POSTN, ZNF189, EFNB2,
IFT81, LIPH, LRRK2, TEX9, OTUD4, COX7B, NAB1, ANOS1, DPP4, JPX, CTSO, BPNT2, UTP15, MRPL42, PNPT1, ZNF682, PDE5A, LZIC, EIF2AK2, FAM177A1, IFTAP, PIK3R3, ZFYVE9, ZNF204P, MIR145,
GPC4, LAMTOR3, CALCRL, ADGRL4, ZNF737, PGM3, TTC39B, ZNF486, FKBP9, ZNF805, RGS5, UBR7, MIR186, HLA-DRB1, PCDHB11, ZNF252P, GPRASP2, TRIP11, NOC3L, NDUFAF1, LOC100129112, AADAT, PCYOX1

Down-regulated or lower (402):
AICDA, ARAFP2, ARB2BP, BAGE4, BTG1, CALCA, CCL19, CCL21, CCR7, CD22, CD37, CD52, CD5L, CD69, CD74, CELP, CLEC17A, CLEC1B, CNPY1, CR2, CRIPTO3, CT45A1, CT45A2, CT45A3, CT45A6,
DDX11L9, DEFA3, DEFB104B, DEFB105A, DEFB107B, DEFB108B, DEFB109B, DEFT1P2, DGCR11, DRD5, DUX3, DUX5, EGR1, EGR2, ERVFC1-1, ERVFRD-1, ERVH-4, ERVW-1, FAM138C, FAM182B, FAM230A, FAM230C, FAM25C, FAM27C, FAM74A4,
FAM90A1, FAM90A7, FCMR, FCRL3, FDCSP, FLJ16171, FLJ16734, FLJ32742, FOLH1, FOS, FOSB, G6PC2, GAGE1, GAGE12C, GAGE13, GAGE2E, GAGE8, GHSR, GOLGA6L6, GPHB5, GPR139, GPSM3, H1-4, H2AC21, H2AC7,
H2BC12L, H2BC14, H2BC20P, H2BC9, H3C11, H3C13, H3C2, H4C14, H4C15, H4C3, HBA1, HBB, HNRNPCL1, HSD3BP4, IER3, IFITM3, IFNA17, IRAG2, KCNA10, KIR2DL1, KNG1, KRT17P5, KRTAP10-2, KRTAP10-4, KRTAP12-4,
KRTAP19-5, KRTAP2-3, KRTAP21-1, KRTAP23-1, KRTAP4-11, KRTAP4-12, KRTAP4-2, KRTAP4-4, KRTAP4-5, KRTAP4-7, KRTAP4-8, KRTAP4-9, KRTAP5-10, KRTAP5-11, KRTAP5-4, KRTAP5-7, KRTAP5-8, KRTAP9-8, KRTAP9-9, LCE1A, LCE1B, LCE1C, LINC00265, LINC00268, LINC00314,
LINC00328, LINC00537, LINC00965, LINC01000, LMO7DN, LOC100127951, LOC100129860, LOC100130876, LOC100131581, LOC100132147, LOC100132319, LOC100134822, LOC100288884, LOC100506990, LOC100509814, LOC101927770, LOC101928885, LOC286297, LOC399851, LOC400968, LOC440173, LOC440313, LOC440896, LOC644669, LOC727924,
LOC729461, LRRTM4, LRTM3, LY86-AS1, LYZ, MBD3L2, MEP1A, MGC72080, MIR105-2, MIR153-2, MIR181C, MIR197, MIR326, MRGPRX3, MS4A1, MUC12, MUC7, NAA11, NBPF22P, NBPF6, NKAIN3, NR4A1, OPN5, OR10D3, OR10G4,
OR10K1, OR10R2, OR11H12, OR13C4, OR13F1, OR14A16, OR14I1, OR14J1, OR1A2, OR1C1, OR1D2, OR1D4, OR1D5, OR1F1, OR1F2P, OR1G1, OR1J4, OR1L3, OR1N1, OR1S1, OR1S2, OR2AT4, OR2F2, OR2J2, OR2J3,
OR2K2, OR2L2, OR2L8, OR2M4, OR2M5, OR2T1, OR2T10, OR2T12, OR2T27, OR2T34, OR2T35, OR2T5, OR2Z1, OR4C11, OR4C13, OR4C16, OR4C46, OR4C6, OR4D9, OR4F17, OR4F29, OR4F6, OR4K1, OR4K13, OR4K15,
OR4K2, OR4K5, OR4L1, OR4M2, OR4N2, OR4N4, OR4N5, OR4Q3, OR4S2, OR51B2, OR51B4, OR51B6, OR51F2, OR51G2, OR51L1, OR51S1, OR51V1, OR52A5, OR52B4, OR52B6, OR52E4, OR52I1, OR52J3, OR56A1, OR56A3,
OR5A2, OR5AK2, OR5AP2, OR5B21, OR5D16, OR5D18, OR5F1, OR5H1, OR5H14, OR5H15, OR5I1, OR5K3, OR5M10, OR6B1, OR6C3, OR6C74, OR6C75, OR6C76, OR6K2, OR6K6, OR6M1, OR6N2, OR6P1, OR6T1, OR6V1,
OR6X1, OR6Y1, OR7A17, OR7E125P, OR7E19P, OR7E24, OR7E5P, OR8B12, OR8B2, OR8B8, OR8D2, OR8G1, OR8G2P, OR8H2, OR8K3, OR8K5, OR8U3, OR8U9, OR9A2, OR9G9, OR9Q2, PAX5, PFN1, PFN1P2, PLA2G2D,
POTEB2, POTEC, POTEF, POTEG, POTEH, PPIAL4A, PRAMEF16, PRAMEF22, PRAMEF4, PRAMEF6, PRB3, PROK2, PRR20A, PSG7, PTGER4P2-CDK2AP2P2, PTPRCAP, REXO1L1P, REXO1L2P, RGS13, RMRP, RN7SK, RN7SL1, RNU2-1, RNU4-1, RNU4ATAC,
RNU5E-1, ROCK1P1, RPL41P5, RPLP1, RPPH1, RPS27, RPS28, RPS3, RUMY1, RUMY4, SCARNA12, SCARNA5, SCARNA6, SEPT5-GP1BB, SEPTIN14P20, SERPINB3, SLC10A2, SLC35G3, SNORA24, SNORA37, SNORA71C, SNORA71D, SNORA73A, SNORA80E, SNORD104,
SNORD116-2, SNORD116-5, SNORD13, SNORD32A, SNORD33, SNORD35A, SNORD38A, SNORD41, SNORD45A, SNORD46, SNORD50A, SNORD57, SNORD68, SNORD95, SPATA31J1, SPDYE1, SPDYE2B, SPDYE5, SPDYE6, SPDYE8, SPRR2A, SPRR2D, SPRR2E, SSX4, SSX4B,
TAAR3P, TAS2R39, TAS2R40, TAS2R42, TCL1A, TEDAR, TFAP2D, TMEM212, TOB2, TRIM22, TRIM43B, TRIM49C, TRIM49D2, TRIM51, TRIM64B, UBTFL1, UGT2B10, UGT2B11, UGT2B7, UIMC1, USP17L2, USP17L20, USP17L6P, USP17L9P, ZFHX3,
ZFP36, ZNF595
